Organism: Homo sapiens
Source: Enrichr library Microbe Perturbations from GEO
Set type: genes differentially expressed after infection
Resource: http://www.ncbi.nlm.nih.gov/geo/

Up-regulated or higher (293):
ACOT4, ACSL3, ADAM21, ADD2, ADGRG6, AKAP3, AKR1C6P, AMELY, AMZ2P1, APBB1, ARHGAP11A, ART3, AS3MT, ATF7IP2, ATP6V0E2-AS1, BBS12, BBS7, BBX, BDNF, BLK, BTG3, C4BPB, C9orf85, CAB39L, CALCRL,
CARD16, CC2D2A, CCL20, CCL4, CCL7, CCNA2, CD274, CD3G, CD69, CDKL3, CENPC, CEP170P1, CEP250, CFAP263, CGAS, CHN1, CHRM1, CIMIP2C, COPS4, CRLF2, CUZD1, CXCR1, CYP2D6, DCAF12L2, DCLRE1C,
DDC, DEFB106A, DENND5B, DIAPH2-AS1, DNAI3, DPH6, DRC12, ELOVL7, EMB, ENAM, ENTHD1, ERCC4, FAM114A1, FAM161A, FCF1, FGF7P3, FHIP1A, FLJ30064, FLT3, FNBP1L, FRG2C, FRMPD2, GAGE2E, GCLM, GCNT4,
GDPGP1, GFPT2, GLYAT, GMNN, GOLGA2P11, GOT1L1, GSTM3, H4C16, HCG4, HSFX2, HSP90AA6P, HSP90B2P, HTN3, ID1, IFI44L, IFIT1, IFIT2, IFNA6, ILF3-DT, IQCB1, KIAA1671, KIF3A, KIT, KLHDC1, KPRP,
KRT17P5, KRTAP19-5, KRTAP5-6, LCE2C, LINC00518, LINC00623, LINC00896, LINC01165, LINC01356, LINC01587, LINC02877, LINC02878, LIPN, LOC100131373, LOC100294362, LOC1720, LOC284009, LOC441601, LOC729164, LPAL2, LRIG2, LRRC56, LRRIQ4, MANEA, MAPK8,
MAPKAPK5-AS1, MARK1, MCM10, MIR107, MIR140, MIR155HG, MIR205HG, MORC2, MOS, MOSPD1, MPPE1, MUSTN1, NDUFB6, NOS2, NPM2, OFD1, OLAH, OOSP2, OR10V1, OR14C36, OR1F2P, OR1Q1, OR2T27, OR2T6, OR2Y1,
OR4C6, OR52A1, OR5AS1, OR5M3, OR8H1, ORC1, OTUD4, PAK6, PDP2, PEX3, PFN2, PLG, PLK1, PMAIP1, PNPLA8, PODXL, POLB, POP5, POTEA, PPAT, PRAMEF22, PRAMEF6, PRDM14, PSG8, PTGIR,
RASA4, RBAK, RBM43, RBSN, REM2, RIOK1, RPEL1, RPL32, RPPH1, RSAD2, SCRN3, SEPSECS, SH3BGR, SH3BGRL, SILC1, SIMC1, SLC12A1, SLC16A4, SLC16A6, SLC25A51, SLC9B1, SLFN12L, SMAD1, SNAPIN, SNORA20,
SNORA2B, SNORA40, SNORA71A, SNORA73A, SNORA74A, SNORD115-44, SNORD116-14, SNORD116-15, SNORD116-20, SNORD116-24, SNORD116-5, SNORD116-9, SNORD117, SNORD14C, SNORD21, SNORD25, SNORD34, SNORD60, SNORD63, SPRR3, STAP2, STC1, STMN2, STOML3, STYK1,
TACR2, TAF1B, TET1, THUMPD3-AS1, TMED6, TMEM141, TMEM14A, TMEM41B, TMEM45A, TMEM81, TNFSF15, TNIP3, TNNC2, TP53TG1, TRPV6, TSLIG2, TSSK3, TUBG2, TXLNG, UBE2T, UFSP2, ULBP3, UQCRH, USP32P1, UTP14A,
VN1R2, XAGE5, ZBTB35, ZBTB42, ZBTB5, ZC2HC1A, ZC2HC1B, ZC3H8, ZFP57, ZFP62, ZNF136, ZNF154, ZNF169, ZNF181, ZNF184, ZNF20, ZNF227, ZNF29P, ZNF320, ZNF345, ZNF385C, ZNF431, ZNF45, ZNF486, ZNF490,
ZNF493, ZNF510, ZNF529, ZNF536, ZNF550, ZNF555, ZNF563, ZNF571, ZNF573, ZNF585A, ZNF587, ZNF626, ZNF649, ZNF675, ZNF705A, ZNF749, ZNF91, ZUP1

Down-regulated or lower (307):
RNU5A-1, ZCCHC2, SNORD83B, LOC399851, FASLG, H1-2, TGM5, BBC3, CPLX1, LILRA1, HOXB3, CA13, TOPAZ1, TDRP, KRTAP10-4, AFG1L, FGFR4, ATP2C2, KRABD3, SLC10A2, MCEMP1, TMEM82, CREB3L3, OR5B12, CACNB1,
CCDC142, APIP, OR6C76, EID2B, IGFBP5, LOC400511, RASSF10, VMO1, OR14A16, ADAMTSL4-AS1, CCL24, RUNDC3A, ZEB2, PP14571, GCSAML-AS1, TBC1D22A-AS1, CRHR1, CELSR2, EREG, ATXN7L2, ADIPOQ, KRT6B, HEXA-AS1, OR10AD1, CST4,
C1RL-AS1, HSPA7, MINDY1, DRD1, LINC00174, RNU11, LENG9, ILDR2, CAPN12, C2CD4A, BIVM, GJA10, RASAL3, CAV3, ADORA2A-AS1, KLHL17, LOC729173, SEPTIN14P20, TMEM202, ENTPD3, OR5A2, RBMY2EP, LINC02872, KRTAP4-4, MEIS3,
CYP4Z2P, ADH1A, DGAT2, GSDMD, PRM2, TSEN15, LMOD1, DOC2B, TIGD3, PRKAR1B, PCBP4, KRT33A, SH2D7, MIR147A, CYP2F1, KANK3, PSG1, KRTAP10-7, LRIG1, NCR2, LINC00200, MIR1247, VN1R4, CDX2, CATSPERE,
PGLYRP3, U2AF1L4, PADI6, PLAC9, FMN1, MIR23B, UBXN10, SLC35G3, HSD3B1, CD300LD, ERAS, PDIA2, AOPEP, TMEM47, VPS37A, CDC14C, LOC100131170, LRRC4, ZNF75D, MAGI3, CACNA2D4, PRR15L, MIR224, SULT4A1, CHST13,
KRT14, RNY4, ARPC5L, NPW, METTL8, MEGF6, LINC00479, MYOC, MIR153-2, LACC1, EID3, C16orf86, GPR31, LHB, SNORA59A, ZNF587B, AQP4-AS1, AMHR2, GP6, IFITM5, MIR181B1, LOC101928673, TRAIP, OR2H1, GPR20,
ORM1, SLC61A1, RHEX, IFNL2, ZNF707, PRAMEF20, MFAP3L, LRMDA, SULT2B1, LOC441233, NEUROG1, KPLCE, EHMT1, MTNR1B, MIR564, FGF22, SULT1A2, TYW1B, HRH1, LRFN4, CD1B, SNORD116-22, GPRC5C, FLJ46363, LOC100133299,
CLIC5, CHCT1, ADCY10P1, MIR185, TMEM229B, RIMS3, BARX2, MIR133B, ZNF69, TECTA, MIR503, LY6G6E, NOTUM, HTR1D, MTUS2, C1QTNF9B, MAB21L3, SMTNL2, SULT6B1, C6orf15, SUMO1P1, SH2D2A, ACAD11, OR52K3P, ERFE,
OR7G2, ANXA13, ARSI, KCNJ14, PID1, KCNA7, MYCN, PROK1, GLDN, REN, LRFN2, TTC9B, INSL3, PLA2G10, LOC643406, LOC642947, ARHGEF37, LINC00487, WFDC1, DGKK, LOC148696, SCARNA7, CIMIP5, MIRLET7I, MTLN,
LINC00839, TBX3, HS3ST3B1, SV2A, CDC42EP2, FAM221B, ENPP6, OR10T2, CCT8L2, LOC100129831, UMODL1, LOC400576, MIRLET7G, ROCK1P1, MIR137HG, PRAF2, ZNF614, SEMA6A, CEACAM8, FOXL1, GATA1, PCDH20, POM121L2, ANP32A-IT1, GNRH1,
TAS2R20, SNORD114-26, MOB3C, MON1A, TMEM191A, OR2B11, KRTAP13-4, ZNF469, SMIM5, ID4, ZNF77, SOX8, C8orf44, FNTA, IGSF9B, PKP3, AXL, CTSA, BIRC7, ADAMTSL4, GREB1L, ADAM6, FIGNL2, KLRB1, TMEM255B,
SPATA41, GLI1, TSPAN7, UBL4B, MIR124-1, IL1R2, CD300E, SH2D5, LOC100287792, C12orf75, OSM, ZNF439, FLJ38668, SNORA9, OR4D9, TMT1B, FBXO24, UPK3A, GPR119, H4C15, SSTR4, FBXL19-AS1, SNORA54, INCA1, URB1-DT,
OR1G1, LOC100131496, CASS4, LOC100129860, ZNF467, OR3A3, PGBD1

Set: H5N1 influenza virus_human_macrophage_GDS3595_microbe:89
Study: GDS3595
